Organism: Homo sapiens
Source: Harmonizome dataset Carcinogenome Chemical Perturbation Carcinogenicity Signatures
Set type: small molecule perturbation
Association: gene-small molecule perturbation associations by differential expression of gene following small molecule perturbation
Measurement: gene expression by L1000 assay

Increased expression (7):
- PPP1R13B (protein phosphatase 1 regulatory subunit 13B)
- SLC25A13 (solute carrier family 25 member 13)
- BID (BH3 interacting domain death agonist)
- GPER1 (G protein-coupled estrogen receptor 1)
- DCUN1D4 (defective in cullin neddylation 1 domain containing 4)
- ACAA1 (acetyl-CoA acyltransferase 1)
- IGHMBP2 (immunoglobulin mu DNA binding protein 2)

Decreased expression (9):
PCCB, NPDC1, CDKN1B, DSG2, ANXA2, CD81, GDF15, G3BP1, MSN

Gene list: CRCGN015_MCF10A.WT.HP_24H:D15
1,1,1-trichloroethane, technical grade 10.94 um perturbation at 24 h in MCF10A.WT.HP (Carcinogenome)
